# MCF7_SGI-1776 free base_1µM_24h

Organism: Homo sapiens
Source: Harmonizome dataset Sci-Plex Drug Perturbation Signatures
Set type: drug perturbation
Association: gene-drug perturbation associations by differential expression of gene following drug perturbation
Measurement: gene expression by RNA-seq

SGI-1776 free base 1µM perturbation in MCF7 cell line at 24h timepoint (Sci-Plex)

Increased expression (500):
KRT8, MRPL13, TPM4, RPL30, RPS2, UGDH, ANK3, VMP1, PABPC1, RPS3, SYTL2, RPS5, SCD, CLIC4, RPS21, TRIM37, RPLP0, LDLR, RPL15, HIF1A, RPS17, APPBP2, RACK1, PACS1, CALCR,
CST3, SLC25A25, CSDE1, RPL29, RPL7A, CLDN3, RPS29, MYH9, DHCR7, MALRD1, PARD6B, TNRC18, H3-3B, FLNB, LITAF, UBL4A, PAWR, PKM, FTL, GLCCI1, KMT2A, RPLP1, DCDC2, CUX1, BCAS3,
FXYD3, ERC2, FBXW11, CSNK1A1, CENPB, CTNNA1, SGCG, RPL23A, IGFBP5, IQGAP1, CEMIP2, PDZRN3, ADIPOR2, PHC3, S100A11, PPM1D, ALCAM, GPRC5A, WASF2, MLPH, YWHAZ, SUCO, RPL32, STARD10, ATP9A,
BASP1, LARGE1, RPS8, PPP1CA, PCED1B, RPS19, ITCH, RPS11, RHOBTB3, SPTBN1, RPS14, RPL37A, SPTSSB, CD9, FOXJ3, GATA3, FLNA, JAK1, RPL4, RIGI, RPL19, BCAS1, CD59, BICD1, RPL8,
DPYD, PLD3, MAN1A1, EEIG1, PKP4, CACNG4, CD47, NPAS3, FAU, MIDEAS, NCAM2, H2AC6, RPS18, SGMS1, CADM1, EIF2AK2, TAX1BP1, EEF2, CAPNS1, PIP5K1A, LTBP1, NPC1, DHRS7B, PRSS23, RPS15,
COX4I1, SH3BP5, ATOSA, COL5A1, RPL28, MBTPS1, TENM3, GRAMD1A, NEDD9, TTC3, RPS16, CTNNA3, RDX, CCND3, SMIM14, MED13, APP, NQO1, CFAP161, AUTS2, HERC4, RPL3, SIPA1L1, EPHA7, FGD4,
MDGA2, GATAD2A, ATP6V1A, RHPN2, RAB6A, ARSD, ZNF33A, PTPRK, XIAP, RAB3D, ARPC2, ZFP36L2, COX8A, ZDHHC9, TSC22D1, PDZD8, KMT5B, FTH1, RIPOR3, UBE2R2, GNB1, SH3GLB2, PIK3R1, ETF1, COX7A2,
CD24, ADAMTS19, DSPP, PERP, GULP1, COG5, MDM2, MYH14, SMARCB1, SDC1, VCL, ACTR3, SYNGR2, STK26, CCNI, TFF3, LUC7L3, TUFT1, MAP3K1, ACTR10, AGPAT3, ATRN, C14orf132, PUM2, VPS72,
LMNA, JUND, SPNS1, COBLL1, CXXC5, ZNFX1, PPM1H, PPFIA1, CCDC47, KRIT1, UBR2, KDM2B, FOXK2, BCAP31, NINL, MGP, WIPF1, P4HA1, KMT2E, PICALM, STX12, ST6GALNAC2, HELZ2, SNX2, RPS12,
PHTF1, ROCK2, ABHD17C, KLF6, PLXDC2, RPS27, LAPTM4B, NCKAP5, CASK, YIPF4, MAN1A2, TBC1D9, TMF1, TOP2B, GMPS, DDB1, NSMCE2, PIGT, SOS1, PTPN12, TTC39A, RAD23B, TPT1, RPL23, MRTFA,
TRIR, NMD3, TRAPPC9, TRPC4AP, OS9, SLC38A2, SNTB2, EEF1A2, RPL5, RPS7, CUTA, ZNF217, VPS53, RNPS1, ATG5, TNRC6B, AFF4, GPX4, RBM5, DFFA, IRF2BPL, THEM6, XKR6, HAGH, TMTC2,
ZNF280D, RPL26, HDAC8, ZFP91, LAMTOR1, DAZAP2, EPS15L1, LGR4, SLC12A2, AP2M1, NLK, BCL2L1, PJA2, LDAH, BTG1, RPL12, SLC24A3, REEP3, LYPD3, MMAB, SF3B3, ABHD2, RABL6, RPSA, NOTCH3,
LPCAT1, RPS10, LOC102724023, TLK2, SVIL, KLHL24, ATL2, SUN1, FOXN3, WDR73, CDH18, ACAP2, SMAD3, RABEP1, TAGLN2, SLC39A6, PTPRF, RUFY2, REST, MARVELD2, PDE8A, TPD52, SUPT4H1, NCOA1, RPL31,
PHACTR2, KDELR1, TM9SF3, RPL35, SACK1B, CCZ1B, ACIN1, SIRT1, GABPB2, PSMA1, ARHGEF11, SEMA3C, PPHLN1, TMBIM6, RERE, ATP6V0B, SLC30A5, ACYP2, C6orf141, SSR3, TMTC3, SMARCC1, ENTREP1, ZBTB10, RNASE1,
NCOA4, PTPRA, RBMS1, BCAS2, SSR4, HRNR, CLU, TBC1D5, ATP2B1, RPL36A, VEZF1, RAB40C, MAP3K7, SLC9D1, PIGX, TXNDC12, PIK3C2A, PTGR1, RPLP2, COX6C, SAMD8, SORCS1, RPL7, SEC24A, ARRDC1,
PPP1R2, LRRC58, PTBP1, ERCC6, EAPP, FAM234A, BCAM, RPL6, MED12, RPN1, TTC6, CHPF, EFCAB14, ANXA2, SNX24, DSTN, SLC35H1, CALM2, OPN3, SNX6, PROC, BRK1, AFF1, PARD3B, CSTF1,
ECHS1, LATS2, ELAPOR1, CERCAM, THRB, PHTF2, RSU1, MXD4, ABI1, COX7C, EMP2, UGCG, ZNF106, HHAT, TXNRD1, PTPN14, VAV3, SLC52A2, RNASET2, EIF2AK3, RCAN2, IGFBP4, PARN, UPF1, CEP350,
TNPO1, KCNK15, RALGPS2, SNX27, GOLPH3, ZFAND5, MYO9A, RPS9, SBF2, TMX4, RAD23A, COX6A1, CYB561, EIF1, SMYD2, SRSF10, PRKCA, LMTK2, VHL, MUC16, SAMD9, RGS6, RPS25, SECISBP2L, ERGIC2,
ELOVL7, CCDC6, FBXO32, MAZ, RORA, ATP2A3, GREB1L, MEF2D, VGLL4, RPL14, RNASEK, FGFR2, FDX1, MARVELD3, ATXN1, LPP, FLII, SPRED2, WASHC5, ZNF91, STOM, LPGAT1, AP2B1, NSUN6, USP34,
RANBP2, GLRA3, GRN, ZNF561, GPR137, NEDD4L, OSBPL9, ARID5B, TMEM117, TCERG1, AHCYL1, RRM2B, CLMN, CCNL2, H2BC8, PRKCSH, SETD5, CDKL5, RBM17, ZNF804B, SKP1, POLR1D, VEGFB, PFN1, ZDHHC20

Decreased expression (500):
TANC2 BRIP1 TUBD1 JARID2 NCOA3 SULF2 PRKCE PBX3 IFI6 ESR1 RAD51B MKI67 GAPDH ANKRD11 CTNND2 UBR5 SRPK2 TFF1 FAF1 SKA2 PRRC2B EPHA4 IGF1R MBD5 SIL1
EVL SPIDR HECTD4 ASH1L BIRC6 GPC6 GRHL2 TMEM164 PRR11 GSE1 TMEM178B RANBP17 PITPNC1 PAN3 AGAP1 NFX1 DCAF7 RBM39 PMEPA1 CDK13 TRPM7 CELSR1 TRIM33 GTF2IRD1 RPRD1A
PTRH2 TMEM64 HUWE1 PPP4R3A SRSF4 PPP1R13B RBM6 DOCK1 ZSWIM6 CADPS2 HIP1 ZZZ3 EIF4B MSI2 TMOD3 KYNU AMBRA1 MROH1 BDP1 ARID4B RERG POTEF GFRA1 SLTM PREX1
PPP6R3 MYO6 SCAPER DYNC1H1 SEPTIN9 EIF3B TPD52L1 EHBP1 GLG1 DIDO1 NFIB EIF4G3 BRCA1 CANX RPS6 LGALS3BP FBXL17 UVRAG OSBPL10 TPI1 CHD4 NRIP1 SLC4A10 PUS7 CAPZB
DNAJC1 EIF3A HNRNPA2B1 SMARCC2 WAC CENPF DPP8 HM13 CENPP IQCB1 GRB2 EXOC4 STX8 ERBB4 RBM4 MLLT10 CSE1L MBD4 ELOF1 PPP2R5C ALMS1 APBB2 PIP4K2A MRTFB TET2
EZH2 MKLN1 STAU1 ISG15 SERPINA2 KMT2C ARID2 KIF5B GAN GNAQ CKAP5 REV3L C21orf58 CSTPP1 C1orf21 PCNT PCBP3 PSMD6 ZNF721 PHF21A ZNF609 RAD21 ERC1 LOC112694756 LARP1
NUP107 COPE SIN3A KPNA2 TASP1 CCT3 VSIG10 FANCI TRIP12 RBM47 MPP2 XPO1 TRAF3 LRIF1 GAPVD1 YWHAE XPO4 BPTF ZNF652 SLC9A1 ARL6IP1 PRR14L SCUBE2 MYO1E ABCA12
GNGT1 RBL1 CAMSAP2 MCM7 ATRNL1 MARK3 SMYD3 ADAM10 SND1 HP1BP3 ECE1 GLYR1 BCAS4 CYRIB SFPQ ZNF407 JMJD1C NUP160 SMURF1 C6orf62 EXOC6 SLC25A29 TRIO RAPGEF1 PI4KB
TRAPPC10 SCAI AKAP13 GALNT11 FAM13B GMDS CAMKMT RCOR1 STYXL1 AREG NUCKS1 SMIM44 JPT1 PRLR PLOD3 CELSR2 TLK1 ILF3 VPS8 MTMR3 PATJ ZNF251 TLN2 ESRP1 REPS1
CELF1 CHD9 DLG1 IFI27 FNBP4 GREB1 VPS13B GAB2 PSMD12 RAD18 SON BTBD7 CHEK2 RAB10 ZCCHC7 FAM120A TSC22D2 PLK2 RANBP9 OGDH SOS2 ZNF277 CEP192 RABGAP1L DNAJC7
VAPB SPG11 LRPPRC ANKS1A SMG6 MAGI3 ZNF124 KPNA1 GTF2I PRKRIP1 VRK1 HSPA9 MEF2A PRPF3 ARID1B ATXN7L1 NFAT5 GOLGA2 RBM15 PTGES2 FANCC PACS2 CLIC1 LARP4B SMARCA4
LDLRAD4 SHANK2 PDS5A ARIH1 LRBA ADARB1 MECOM CLTA WWC1 PCM1 NANS DDX6 NVL TMCC1 SLF2 PITPNB MORF4L1 IMMP2L TBC1D9B MLEC PSMA4 VWA8 GNB2 MAPT HNRNPD
CMYA5 CBFB IFT88 RPL27A AFG3L2 VAV2 ZMYND8 SBNO1 DNM2 PIKFYVE TRAP1 ATP5MF THSD4 TMEM150C RAB31 RAB11FIP3 PARP4 FRAS1 CLOCK EEFSEC SLC20A2 PIEZO1 MGMT ADD1 STK10
HNRNPK UGGT1 ADI1 AKAP8L ZNF710 RAB7A TMPRSS4 METTL2A TM9SF4 MCM3AP PDXDC1 NEMF KCNK6 MGAT5 RABGAP1 HNRNPA3 AKAP10 TRRAP TBL1X ARFIP1 VPS13D UBE3A NPRL3 RNF216 RAB21
SRRM2 PGPEP1 SETX PTEN SUPT6H TTC39C DNPEP NOS1AP EXPH5 ARHGAP11B FBXO11 CDCA5 GYS1 PROSER3 ANKRD13C IGSF1 EMC8 FTSJ3 RASSF8 MICAL3 MDN1 FAM222B GPHN DDHD1 WWC2
NUDC PRIM2 UBA2 LRP1B TASOR2 TMSB10 SERPINA3 PLXNA4 PPP3CA ITGB1 KDM2A ANKRD50 LRMDA ABCC1 ATF7IP PPM1B ENAH BRAF TBK1 SNRPD2 LLGL2 FARP2 EPN2 GALC MAP3K20
ZRANB3 WWP1 HMMR ERN1 TLE1 CMSS1 CLASP1 DOP1B ZNF638 CTNNB1 TKT KIF1B PAICS BAZ1A KDM3B OTUD5 NFATC2 TTC19 RAB3GAP2 CNOT2 NAPG NIPBL PTPN11 PPP2R5E TAOK1
TRPS1 KIAA0319L AFAP1 ENO1 RPRD2 TOP6BL CRABP2 STXBP4 GARNL3 PSMB7 ZC3H18 CCDC93 SPOPL TTC27 THRAP3 GOSR1 FAM168B BMPR2 LCOR NUP155 MAD1L1 TMEM245 SLC9A2 R3HDM1 LCORL
PIK3CB NAP1L1 RNF169 FTO PRPF40A NT5C3A UBR4 C6orf89 MYL6 CYBA SAMD12 OAZ1 IFITM3 ASCC2 STIL MTCL2 ADCY9 NOP58 ZNF331 CDC42SE2 GLI3 GABPB1 PRMT7 ZNF37A NDUFV3
POU2F1 ZFR LMNB1 NEO1 AP1G1 CLSTN1 DERL1 NTN1 PTMA SCAF8 ANP32B CEACAM5 ZMPSTE24 UST SNF8 TNRC6A TCF7L2 ATAD2 MAP4K4 CPEB3 SSR1 UBB SIPA1L3 MPHOSPH9 NAA35
